Organism: Homo sapiens
Source: Harmonizome dataset LINCS L1000 CMAP Signatures of Differentially Expressed Genes for Small Molecules
Set type: small molecule perturbation
Association: gene-small molecule associations by differential expression of gene following small molecule perturbation
Measurement: gene expression by L1000 assay

Increased expression (60):
- ITGA6 (integrin subunit alpha 6)
- SLC7A11 (solute carrier family 7 member 11)
- OSBPL3 (oxysterol binding protein like 3)
- SLC39A8 (solute carrier family 39 member 8)
- UBE2S (ubiquitin conjugating enzyme E2 S)
- DLC1 (DLC1 Rho GTPase activating protein)
- GLS (glutaminase)
- TATDN2 (TatD DNase domain containing 2)
- MMP7 (matrix metallopeptidase 7)
- SLC7A5 (solute carrier family 7 member 5)
- TCL1A (TCL1 family AKT coactivator A)
- HEPH (hephaestin)
- CCL18 (C-C motif chemokine ligand 18)
- TRPS1 (transcriptional repressor GATA binding 1)
- PGGHG (protein-glucosylgalactosylhydroxylysine glucosidase)
- GAS6 (growth arrest specific 6)
- CCN2 (cellular communication network factor 2)
- KIF20A (kinesin family member 20A)
- CHIC2 (cysteine rich hydrophobic domain 2)
- MPP1 (MAGUK p55 scaffold protein 1)
- PIEZO1 (piezo type mechanosensitive ion channel component 1 (Er blood group))
- PODXL (podocalyxin like)
- PLK1 (polo like kinase 1)
- TEX10 (testis expressed 10)
- DSG3 (desmoglein 3)
- IGHM (immunoglobulin heavy constant mu)
- INHBA (inhibin subunit beta A)
- MLXIP (MLX interacting protein)
- DSP (desmoplakin)
- FXYD5 (FXYD domain containing ion transport regulator 5)
- OLFM4 (olfactomedin 4)
- LAPTM4B (lysosomal protein transmembrane 4 beta)
- CCND2 (cyclin D2)
- PSME4 (proteasome activator subunit 4)
- RAPGEF2 (Rap guanine nucleotide exchange factor 2)
- MYO1D (myosin ID)
- CXCL2 (C-X-C motif chemokine ligand 2)
- ACP5 (acid phosphatase 5, tartrate resistant)
- AURKA (aurora kinase A)
- TAL1 (TAL bHLH transcription factor 1, erythroid differentiation factor)
- COL9A3 (collagen type IX alpha 3 chain)
- AMFR (autocrine motility factor receptor)
- GAL (galanin and GMAP prepropeptide)
- SIRT3 (sirtuin 3)
- HSPD1 (heat shock protein family D (Hsp60) member 1)
- CXCR4 (C-X-C motif chemokine receptor 4)
- IFITM1 (interferon induced transmembrane protein 1)
- DLK1 (delta like non-canonical Notch ligand 1)
- THBS1 (thrombospondin 1)
- PCDH9 (protocadherin 9)
- ZDHHC11 (zDHHC palmitoyltransferase 11)
- H2BC12 (H2B clustered histone 12)
- XPO7 (exportin 7)
- 1060P11.3
- SFRP4 (secreted frizzled related protein 4)
- CTSZ (cathepsin Z)
- ETS2 (ETS proto-oncogene 2, transcription factor)
- SLC7A1 (solute carrier family 7 member 1)
- HSPA8 (heat shock protein family A (Hsp70) member 8)
- KIF14 (kinesin family member 14)

Decreased expression (99):
AZGP1 MMD IL1B CYB5A ECHDC2 HBB ATP6V1A HILPDA CAMK2N1 SEL1L3 DTL SPAG4 TOP2A PPIC NAMPT MCM6 AKAP12 MDK CLU ANXA9 ALDH1A3 ETV1 FXYD3 GJA1 TMEM14A
TOPBP1 TMEM176A FIS1 TNFRSF21 KLF4 ALDH2 CANT1 PLAAT3 BCL6 ANXA10 EMP1 NID1 SCNN1A LGALS3BP NREP ALDH3A2 UBE2A GPX3 GINS1 AKR7A2 PALMD PLIN2 ABCA8 DNAJA3 HNMT
ARHGAP29 YME1L1 TMEM176B SPATS2L TNFSF10 DUSP6 IFI6 PEG10 PCNA RNASE4 PLCB1 LRRC17 CASP7 TMEM45A GATM KRT19 TF GDF15 CDH6 GSTT1 AKR1C1 UBE2C OSBPL1A CPD GSTA4
SLC2A10 CRIP1 CD58 B4GALT5 TOMM70 PLAAT4 KDM5D STEAP1 MAGED1 KRT13 SMPDL3A ENPP4 SRSF7 AKR1B10 CDK1 WWTR1 COL3A1 ZWINT CD36 FAM3C ADH1B VCAM1 TMX4 IDH1

Set: BRD-K76401790_JNK-IN-5A_PC3_24_h_1.11_um
